Organism: Mus musculus
Source: Enrichr library HDSigDB Mouse 2021
Set type: gene signatures collected for Huntington's disease research
Resource: https://www.hdinhd.org/

Genes (17):
Krt24, Serpinb12, Gsto2, Zfp42, Mbd3, Atoh7, Cripto, Abcb5, Cabp2, Rraga, Capn11, Uqcrq, Hsd17b11, Socs5, Stmn4, Tpt1, Alpi

Gene set: Up-regulated Genes In Cerebellum Of 1 D ATXN2Q127 Mice E-MTAB-6293
Study: E-MTAB-6293
